Organism: Homo sapiens
Source: Enrichr library LINCS L1000 Chem Pert
Set type: genes differentially expressed after treatment with a drug or compound
Resource: https://clue.io/

Up-regulated or higher (13):
AARS1, ACSF2, ADAM17, ADAP1, ADH5, CYP1A2, DTNA, HAVCR1, MARS1, NPHP4, PCM1, TBC1D1, TRIM13

Down-regulated or lower (11):
- GOLGB1 (golgin B1)
- AKR1C1 (aldo-keto reductase family 1 member C1)
- ZNF132 (zinc finger protein 132)
- BSPRY (B-box and SPRY domain containing)
- CARMIL1 (capping protein regulator and myosin 1 linker 1)
- CCDC30 (coiled-coil domain containing 30)
- C2 (complement C2)
- CEP72 (centrosomal protein 72)
- APEH (acylaminoacyl-peptide hydrolase)
- STAMBP (STAM binding protein)
- AGO2 (argonaute RISC catalytic component 2)

Gene set: CPC018 A375 6H-betamethasone-10.0
